K562 WP1066 1ΜM 24H
Homo sapiens, Enrichr library Sciplex Drug Perturbation Signatures 2025

Set type: genes differentially expressed after treatment with a drug or compound
Resource: https://jaspar.elixir.no/

Up-regulated or higher (500):
MED13 KIF13A MYO1D NAA25 PARN CTDSPL2 CSDE1 DMTF1 KIAA1958 CCNK SLMAP ABHD18 ZBTB7A USP47 SHPRH TTC28 SMG6 NPL MEAF6 SKA2 OPHN1 APLP2 PLEKHM2 FAAP100 KPNB1
EVI5 SECISBP2 COP1 TBC1D5 RNF111 RPS21 CHD1 MSH3 XPO1 STK24 WDR55 CDK5RAP2 CCDC32 TNKS2 PRKCSH MOSMO GBE1 TMEM11 AIG1 IL12RB2 UBR4 ADGRB3 SNAP23 CHSY1 ZFR
DIP2A ARIH2 FAM13A IPO11 GPC5 CDV3 UBE2G2 FBXL13 PPP1R12A SCAMP4 ABCB7 GRID2 OLA1 MINK1 HSCB DDX17 CNOT4 PPP1R15B PMM2 NECTIN2 PPM1G NPAT FNIP2 GLCCI1 VPS72
CSNK2A2 VPS41 WIPF2 DENND1A ZER1 UTRN SMARCA4 TMEM165 WDR20 SRSF1 ATP11C KIF4A RBBP6 UBE2D3 ZBTB44 MAP4 TMEM259 IARS1 TMEM87B REV3L PIP5K1B MRTFA ATAD2B AKAP9 CLSTN1
ZFP64 WASL PUM3 PTPN4 NCOR1 SSR4 AVL9 FNDC3B NFIA VTI1A KIF16B TM9SF3 MED12 CDC42BPA YWHAE MZT2A CAB39 AGAP3 KDM7A SLC35F5 HBS1L ASXL1 SLC25A25 YWHAQ HERC4
MAPRE3 NQO2 SPC25 IPO9 SASH1 MGRN1 CD151 GNA11 ZNF146 NOC2L MAML2 FEM1B SON SUMF2 RAB11FIP1 POLR2B CTCFL SNRPD2 HNRNPM LRP10 THRB PRKCB RNF215 CREB1 EGFL7
PFN1 FLNA NUDT3 PACS1 PTPRJ PPIL2 RTN3 FBXW11 ACTN4 MICU1 IGF2BP3 MYO3B DHX9 H1-2 ASAP2 ZZZ3 BCAS3 RANGAP1 ATRX EPC2 MTHFR UBR5 CKB PIK3CB UGGT1
SPTB UBE2D2 HDAC4 UBA2 MARK3 PHTF2 KCNH5 PRKCA USP32 CTSH RCOR1 ADAMTS14 SFMBT2 RSF1 ZCCHC8 ATP11A SETX IGSF1 CANX VPS13D CLINT1 NEMF RANBP2 CHST11 ATM
EML2 SIK3 CAPZA1 LRIF1 EIF3G GPR75-ASB3 CLCC1 CBFB VMP1 CTTN ERC1 ARID4B RBM5 SCMH1 GSPT1 DBF4 MRPL20 PLIN3 AGGF1 ZSCAN5A PDCD10 NR6A1 WAPL GALM BARD1
CEP350 TMEM41B SPATS2 YAF2 CTNNAL1 GDNF MAP3K20 SNX3 SNX25 ANK1 DSCAM LRP5 FAM193B MICAL3 CYBA TMEM161A RAD51B PIGL IQCB1 UNC13D TXNRD2 SCAI SF3B2 ALKBH1 GABRG3
CAMKMT DIAPH1 YIF1B TANGO2 FCHSD2 ATXN7L1 FTO ABI1 VPS13B CENPB ADIPOR2 STX12 NOP58 GTF2A1 ZMYM4 PSMD4 RAPGEF2 EIF2AK2 RBMX BAZ1B SPTAN1 ATP11B SLC25A16 PUS7 PPP3CB
MED13L UBAC2 LATS1 MTCL2 PSIP1 BRIP1 LDLRAD3 AAK1 ZRANB3 GATA3 PPP6R3 WASF2 PNPT1 RNF213 TFRC TOP2A ARID1B HSPA4L RIC1 PSMA7 POLE RCSD1 SLC30A6 TOM1L2 YLPM1
ARID2 PLEKHA5 RNASE3 UQCRC1 RPL35A SUMF1 DMD PRELID2 CENPE LRIG2 AGL MAP7D3 SH3BGRL PI4KA RHOC CRKL DICER1 ASH1L ASXL2 SUPT3H ARHGAP24 WDR44 SUPT5H SLC3A2 HERC1
PLEKHB2 TCF12 NCAPG2 GTF2I JMJD1C ZNF280D CD164 GMPS SLC27A1 KDM6A ALKBH5 MAVS ARHGEF12 CCDC47 CEMIP2 RPS6 SLC12A2 CCDC69 MEF2C PFKP ZNF335 SCD DNAJC11 HBP1 CCDC77
RAB3GAP2 RCC1 CCT5 RALA DYM ADD3 FANCI SDF2L1 TALDO1 MYO9B TMEM120B DCAF6 RPS3 SRSF2 UBAP2 USP34 CLTB CCDC148 KDM4C RNF157 WDR33 EIF2AK3 NUP153 PDIA3 AGAP1
THUMPD2 HSP90AA1 DYRK1A PBK CEACAM6 VOPP1 AP3M1 GNAI3 CBFA2T2 GATAD2B LIN9 MORC2 PHTF1 TEX2 KIF22 NUCB2 VPS53 MTA3 PIK3C2A PHF21A NSD3 FAM168A FBRSL1 CKAP2L SRPK2
TLK2 NT5C3A LIMA1 KMT2D RAB40C MACF1 PARD3 DNAH14 TLK1 KIF20B SNX6 PCDH9 FAM135A CCDC12 P2RX1 FRYL PPM1E TOGARAM1 NCLN TPM3 SMG7 STK38 FER SMG5 ADIPOR1
EEF1A1 VCL PEX14 TLE2 ARHGAP15 SNX1 PRKACB NCKAP1 KCNQ5 ITSN2 RAP1B SPTSSB TKT CHD3 HIBCH GSE1 SCARB2 MSI2 CABIN1 ZFYVE9 ICE1 NFAT5 PARD3B UBE2H TMEM182
RBM20 ACTG1 EIF3D QRICH1 ALDH1A2 CLIP1 RHOH RBM6 SPIDR XPR1 KPNA6 ACAP2 PGP KTN1 HIPK2 TBCA UBC ST6GAL1 CTCF C2CD2 FBXL17 DDX52 CDC27 APBA2 PSMC4
NUCKS1 CFH N4BP2L2 PPM1D TPD52L1 TTF2 SAR1A KIF5B NTAQ1 TNRC18 EPS15 USP48 AHI1 ATP2A3 CMTR1 PCDHB16 KIF18A PPP2R2A NPEPPS ANKRD28 GATAD2A SGO2 MGA THOC2 UBP1

Down-regulated or lower (499):
SSBP3, BRAF, DKC1, OSBPL6, ATAD2, GSK3B, NUP210, IGF2R, AKAP10, VAV1, DFFA, ATP2A2, RPS6KA3, SHLD2, RPL28, CCDC57, LRRC8B, ANKS1A, RORA, F8, NUP155, GALNT5, CPEB3, SND1, FAM20B,
EML4, PPA2, HDLBP, SH2B3, GFOD2, LDHA, BCAT1, MED15, LIMS1, U2SURP, SLC30A5, BACH2, CSNK1G2, NDUFA1, ERCC8, GAPDH, CCND3, ATG5, PPM1F, LOC112694756, GTF2F2, CTDSPL, RPL27A, ENO1, ABO,
HP1BP3, DNAJC7, HSP90AB1, GINM1, SLAIN2, SLC2A1, CDC73, GEMIN5, FAF1, TCF3, HSP90B1, SMAD3, RBM15, GLYR1, UVRAG, TMEM245, MLH1, TRAPPC8, RPS19, MYO18B, CDKAL1, STAT3, KHSRP, NUDCD3, SAMSN1,
ZNF121, ROCK2, ZNF195, PRDM2, URB1, OAZ1, FLVCR1, ARB2A, RARS2, SEC24D, KIAA1328, TMEM59, LRRC69, SESN2, MAN1A2, NR2C1, NDUFA5, LRP12, COASY, TAF2, TMOD1, PTH2R, ZNF627, RNF168, HNRNPA3,
HBE1, POLR1A, LETMD1, HMGCS1, RHEB, JARID2, POM121C, LMBR1, CDC14A, MAP2K1, NFATC2IP, NAPEPLD, ETV6, PAXBP1, TIAM2, SCAF11, ZMYND8, BAZ2B, GFPT1, IMMT, SENP5, RPL22, TGFBR1, COMT, EIF5B,
CPED1, SRBD1, MYADM, ELOF1, ATP5MC3, UBE2Z, SF3A3, RB1CC1, PDCD6IP, KIDINS220, ELOVL5, BRI3BP, RAB5A, SLC6A6, EZH2, WDR59, HADHA, SMYD3, HNRNPC, TM7SF3, TAGLN2, PTGES2, PIAS1, SERP1, LTN1,
PHF14, EIF3I, ARIH1, SLC25A13, MDN1, PRRC2C, CALN1, DDI2, BRWD1, L2HGDH, ATP2B4, HECTD1, NFATC3, FAM171A1, BDP1, MSH2, MYO16, ZFAND3, GOLGA4, NOL9, SLC20A1, CAPN2, CAP1, PAN3, PPP6R2,
SMARCC1, GOLIM4, MORF4L2, TAC4, MFN2, MTMR3, SLC24A4, SETD2, PDZD8, STAU2, GDI2, EXOC4, NRDC, ST3GAL2, SPRED2, CLEC16A, PEX6, ZYG11B, MTHFD1L, ACACA, EPRS1, ELF2, TIMM17A, TGFBR3, CSNK1A1,
TFDP1, RIPOR3, TOX4, OGT, GDA, RSRP1, PMEPA1, GON4L, ECSIT, ACBD3, LARP1, MYLIP, MAP3K5, LMNB2, RPL19, NUP98, AOPEP, ST3GAL3, TTI1, SRSF4, ADAM17, STK40, ADNP, ESCO1, WDR45,
WDR27, CDC45, LGALS1, ELP2, ARHGAP18, VCP, CMTM4, ATF7IP2, ARL8B, ZNF148, SEPTIN9, GCC2, DENND4A, UBAC1, EPHB6, ABL1, SYAP1, SMIM44, DNAJC6, DCHS2, LIMD1, ACSL3, TPGS2, NUP160, TIMP1,
ESYT2, LAPTM5, NBR1, CCP110, PDE4A, ANP32B, RPL15, MRPL48, ASH2L, SLC38A10, ARTN, PROC, SLC25A12, COPA, RPS18, SMARCA5, TBC1D14, XPC, KLHL22, DNAJC9, RAP1GDS1, RHBDD1, TBCK, MICU2, USP15,
NIBAN1, ZDHHC14, ITGA5, ZBTB38, TBC1D23, SFSWAP, SUCO, CDC123, LDLR, MARCHF6, SERINC3, GCFC2, TTL, HEATR5B, GNPDA1, PARK7, ITFG1, EP400, NEDD4, API5, NAA15, SLC39A11, TATDN3, TMEM168, GNAQ,
TRIM24, RUNX1, MXI1, MTPN, MTF2, GTPBP10, PIEZO1, ZCCHC14, SRPK1, SAFB, PAICS, UBXN7, P4HB, MRPS27, MOB1B, ITCH, ACTR3B, WRN, MCPH1, ASAP1, MKI67, LARS1, TRAK1, TOP2B, ARID1A,
GPSM2, PA2G4, ZNF586, NUDT5, SREBF2, NIPSNAP2, ZNF611, SPG11, RPL5, CLNS1A, SLC38A1, ELOVL6, MAPK6, VWA8, SZRD1, SLC25A42, AGPAT5, ARFGEF2, RSRC1, COPS2, FAM178B, LSG1, COG5, TBC1D8, HNRNPD,
HSPA5, UBE3C, TRAPPC10, ZMPSTE24, KDM5A, LSM14A, LRCH3, CCT6A, ZNF37A, VPS54, PRKDC, FOXJ3, CRBN, ARHGEF2, SLC29A2, BCOR, TBL1X, TNKS, PCNX4, CCAR1, CAND1, ACSM3, ETNK1, TXNIP, HIRA,
NSD2, SSRP1, ACSS2, UQCRH, KANSL1, DDX10, RPS8, ALPK1, CR1L, CENPF, ZKSCAN1, RPL34, PREPL, UBE2L3, PDXDC1, TET1, ZNF431, ATP6V0B, RRP12, NT5C2, SLC43A3, CPEB1, BCL6, SLC7A11, MVD,
ABCC5, TENM1, MRPL1, EIF4G3, QSER1, OSBP, MYBL2, P4HA1, XIAP, BSG, HNRNPF, ABHD5, ZXDC, ITPR1, ANKRD17, TUT4, DHX8, SERBP1, NDUFAF6, ACADM, TNPO1, SCARB1, ATP5F1B, AGO3, YME1L1,
SAMD4A, NDUFV1, LONP2, TRPC4AP, RHOBTB3, CSMD1, KDM1A, ATP6V1A, CADM2, OGDH, USP49, SUPT6H, FBXL20, HIP1, HBG2, BZW2, BMP2K, TWSG1, YARS1, PARP1, HLCS, FLOT1, BICRAL, ZNF83, KMT2E,
AP3B1, AFG2A, TYW1, AKAP11, RPLP0, ITGB1BP1, MINDY2, PSMD5, MARCHF3, AHDC1, SKAP2, GALNT10, USP14, ICA1, CCDC88A, CDR2, ARL15, PRKD2, NCOA3, PACSIN2, GLMN, IDH2, UGGT2, CDK6, TPM4,
NPTN, NCAM2, HNRNPR, DDX39B, SGMS1, B4GALT5, CRK, GOLGA2, EIF4G1, GTF2IRD1, DNAJC3, COA1, BRCA1, YEATS2, MYO19, PRR14L, PPIP5K2, PPIB, MIA3, ACTR2, PABPC1, IBTK, DYNC1H1, PCSK6
